CTAGE15
Homo sapiens, CM4AI KOLF21J CRISPRi Gene Perturbation Atlas, Harmonizome

Up-regulated genes (212):
AADACL4, ABCA4, ABCA9, ABHD1, ACKR1, ACOT1, ACSM2A, ADGRE3, ADGRF1, AFG1L, ANKK1, ANKRD2, ANKRD55, APOBEC3G, APOBEC3H, ARL6, ARSF, BARX2, BCL2L15, BIN2, BTK, C1QL4, C7orf57, CA6, CACNA2D2,
CARD18, CCR3, CD80, CENPO, CFAP65, CHD4, CHMP1B, CIMIP2C, CLDN2, CLEC18B, CLSPN, CNGB1, COPE, COX6A2, CRB1, CRYBB3, CWC22, CYP4A22, DAPP1, DNAJB1, DPP9, DSG3, DUOX2, EBLN1, EOMES,
EPHA7, EPHB3, EPO, ERCC2, EXOC1L, FAM9B, FCRLB, FGFBP2, FHL2, FIBIN, FIMP1, FKBP11, FMO2, GALR2, GC, GDF9, GFRA2, GKN2, GLUD2, GOLGA6L7, GOLGA8R, GOLGB1, GPM6A, GPRASP3, GPX6,
GPX7, H3C14, HEPACAM, HHLA2, HINT2, HIPK2, HPCA, HSPB9, HTRA4, IL1A, IL31RA, INSM1, ITK, KCNA5, KCNE1, KCNJ1, KCNK16, KCNK4, KLF17, KLHL33, KRT17, KYAT3, LCT, LRRC53, LRRC61,
LRRC63, LYVE1, MAP3K5, MAPK1, MCU, MIA, MOS, MPL, MYF6, MYH7, MYH7B, MYOG, NEU4, NLRC3, NLRP8, NPAS4, NR2F1, NRSN1, NT5C1B, NUDT5, OC90, OLFML1, OR10AG1, OR2AT4, OR9Q1,
OSGEP, OSR2, OTUB1, PCDH12, PCDHA2, PCDHGA6, PCDHGC4, PDILT, PF4V1, PFN2, PGC, PHACTR3, PMCH, PODXL, PPP2R2B, PRODH2, PRR18, PRSS41, PSMC5, PTGS1, PTPRS, RAB7B, RANBP9, REEP3, RFPL3,
RGS11, RNASE3, RSPH4A, SART1, SBSN, SCN9A, SDR16C5, SELP, SEZ6L, SH3BP5, SLC16A10, SLC16A8, SLC17A1, SLC22A24, SLC22A25, SLC2A2, SLC49A3, SLC6A4, SLITRK5, SLX1B, SMCR8, SOWAHB, SOX14, SPATA46, SPEGNB,
SPINT3, SPRR2D, TARP, TAS2R46, TBX20, TCF23, TCP11, TEX29, TEX53, THBD, TMC2, TMEM235, TMEM40, TMEM88, TNFSF10, TNFSF14, TNFSF18, TPX2, TSPO2, UBE2K, UBE2NL, UPK1B, UPP2, USP53, VIT,
VN1R2, VPREB3, VWA3A, WFDC6, WHAMM, WNK3, WNK4, XPNPEP2, ZC3H11D, ZC3H12D, ZNF436, ZNF560
